Organism: Homo sapiens
Source: Harmonizome dataset Tahoe Therapeutics Tahoe 100M Perturbation Atlas
Set type: drug perturbation
Association: gene-drug perturbation associations by differential expression of gene following drug perturbation
Measurement: gene expression by RNA-seq

Increased expression (100):
- HSP90AB1 (heat shock protein 90 alpha family class B member 1)
- FNDC3B (fibronectin type III domain containing 3B)
- PTPRM (protein tyrosine phosphatase receptor type M)
- PCBP2 (poly(rC) binding protein 2)
- HIVEP2 (HIVEP zinc finger 2)
- EIF4B (eukaryotic translation initiation factor 4B)
- SDC4 (syndecan 4)
- AFDN (afadin, adherens junction formation factor)
- JMJD1C (jumonji domain containing 1C)
- KTN1 (kinectin 1)
- VEGFA (vascular endothelial growth factor A)
- EPB41L2 (erythrocyte membrane protein band 4.1 like 2)
- PABPC1 (poly(A) binding protein cytoplasmic 1)
- EEF2 (eukaryotic translation elongation factor 2)
- SCD (stearoyl-CoA desaturase)
- PLOD2 (procollagen-lysine,2-oxoglutarate 5-dioxygenase 2)
- QKI (QKI, KH domain containing RNA binding)
- FHIP1A (FHF complex subunit HOOK interacting protein 1A)
- DYRK1A (dual specificity tyrosine phosphorylation regulated kinase 1A)
- FBF1 (Fas binding factor 1)
- HSPD1 (heat shock protein family D (Hsp60) member 1)
- ZFAND3 (zinc finger AN1-type containing 3)
- MYO6 (myosin VI)
- SRRM1 (serine and arginine repetitive matrix 1)
- TBC1D8 (TBC1 domain family member 8)
- DTNA (dystrobrevin alpha)
- B2M (beta-2-microglobulin)
- CEMIP2 (cell migration inducing hyaluronidase 2)
- NPM1 (nucleophosmin 1)
- PTBP3 (polypyrimidine tract binding protein 3)
- CCNY (cyclin Y)
- SBF2 (SET binding factor 2)
- IGF2BP2 (insulin like growth factor 2 mRNA binding protein 2)
- INSIG2 (insulin induced gene 2)
- TMEM123 (transmembrane protein 123)
- GBE1 (1,4-alpha-glucan branching enzyme 1)
- CANX (calnexin)
- HELZ (helicase with zinc finger)
- LCOR (ligand dependent nuclear receptor corepressor)
- P4HA1 (prolyl 4-hydroxylase subunit alpha 1)
- ACTR3 (actin related protein 3)
- EPS8 (EGFR pathway substrate 8, signaling adaptor)
- ANKRD12 (ankyrin repeat domain 12)
- RPL14 (ribosomal protein L14)
- HNRNPR (heterogeneous nuclear ribonucleoprotein R)
- PTK2 (protein tyrosine kinase 2)
- SPTBN1 (spectrin beta, non-erythrocytic 1)
- ADGRG6 (adhesion G protein-coupled receptor G6)
- NEDD4L (NEDD4 like E3 ubiquitin protein ligase)
- SUCO (SUN domain containing ossification factor)
- PDLIM5 (PDZ and LIM domain 5)
- GOLGA4 (golgin A4)
- PLIN2 (perilipin 2)
- ARHGEF12 (Rho guanine nucleotide exchange factor 12)
- RLF (RLF zinc finger)
- RBM39 (RNA binding motif protein 39)
- AKAP13 (A-kinase anchoring protein 13)
- CAMTA1 (calmodulin binding transcription activator 1)
- HSP90AA1 (heat shock protein 90 alpha family class A member 1)
- MDM2 (MDM2 proto-oncogene)
- IL6ST (interleukin 6 cytokine family signal transducer)
- PSMD14 (proteasome 26S subunit, non-ATPase 14)
- MYH9 (myosin heavy chain 9)
- ELF2 (E74 like ETS transcription factor 2)
- PPP6R3 (protein phosphatase 6 regulatory subunit 3)
- HNRNPU (heterogeneous nuclear ribonucleoprotein U)
- KIF1B (kinesin family member 1B)
- DSPP (dentin sialophosphoprotein)
- PHF21A (PHD finger protein 21A)
- TNKS (tankyrase)
- PAPOLA (poly(A) polymerase alpha)
- AKAP12 (A-kinase anchoring protein 12)
- RPL3 (ribosomal protein L3)
- RPL5 (ribosomal protein L5)
- HNRNPA1 (heterogeneous nuclear ribonucleoprotein A1)
- EIF3A (eukaryotic translation initiation factor 3 subunit A)
- DDIT4 (DNA damage inducible transcript 4)
- KDM6A (lysine demethylase 6A)
- ITCH (itchy E3 ubiquitin protein ligase)
- ZNF451 (zinc finger protein 451)
- NFKBIA (NFKB inhibitor alpha)
- SLC41A2 (solute carrier family 41 member 2)
- USP47 (ubiquitin specific peptidase 47)
- GPBP1 (GC-rich promoter binding protein 1)
- SMC5 (structural maintenance of chromosomes 5)
- ANKRD11 (ankyrin repeat domain 11)
- OLA1 (Obg like ATPase 1)
- RANBP9 (RAN binding protein 9)
- RB1CC1 (RB1 inducible coiled-coil 1)
- PPP2R2A (protein phosphatase 2 regulatory subunit Balpha)
- EGLN1 (egl-9 family hypoxia inducible factor 1)
- TOP1 (DNA topoisomerase I)
- ACSL3 (acyl-CoA synthetase long chain family member 3)
- DCAF6 (DDB1 and CUL4 associated factor 6)
- MACF1 (microtubule actin crosslinking factor 1)
- NFKB1 (nuclear factor kappa B subunit 1)
- RAB1A (RAB1A, member RAS oncogene family)
- KAT6A (lysine acetyltransferase 6A)
- STRN3 (striatin 3)
- MARCHF6 (membrane associated ring-CH-type finger 6)

Decreased expression (100):
- SERPINA1 (serpin family A member 1)
- FN1 (fibronectin 1)
- TIMP1 (TIMP metallopeptidase inhibitor 1)
- APOB (apolipoprotein B)
- MT2A (metallothionein 2A)
- GPC3 (glypican 3)
- TPT1 (tumor protein, translationally-controlled 1)
- TM4SF1 (transmembrane 4 L six family member 1)
- NKD1 (NKD inhibitor of Wnt signaling pathway 1)
- IGFBP1 (insulin like growth factor binding protein 1)
- GPC6 (glypican 6)
- GAPDH (glyceraldehyde-3-phosphate dehydrogenase)
- DCBLD2 (discoidin, CUB and LCCL domain containing 2)
- TMSB10 (thymosin beta 10)
- LOC112694756 (uncharaterized LOC112694756)
- MAML2 (mastermind like transcriptional coactivator 2)
- NPAS2 (neuronal PAS domain protein 2)
- ACSL4 (acyl-CoA synthetase long chain family member 4)
- APOA2 (apolipoprotein A2)
- EGR1 (early growth response 1)
- C3 (complement C3)
- EHBP1 (EH domain binding protein 1)
- SERPINE1 (serpin family E member 1)
- ITPR2 (inositol 1,4,5-trisphosphate receptor type 2)
- RPS19 (ribosomal protein S19)
- ITGA2 (integrin subunit alpha 2)
- RNF213 (ring finger protein 213)
- H1-0 (H1.0 linker histone)
- SOX5 (SRY-box transcription factor 5)
- LRRTM4 (leucine rich repeat transmembrane neuronal 4)
- FRMD5 (FERM domain containing 5)
- FTL (ferritin light chain)
- DNAH17 (dynein axonemal heavy chain 17)
- MARCKS (myristoylated alanine rich protein kinase C substrate)
- SNTB1 (syntrophin beta 1)
- GPAM (glycerol-3-phosphate acyltransferase, mitochondrial)
- DDX5 (DEAD-box helicase 5)
- RPS24 (ribosomal protein S24)
- ZBTB20 (zinc finger and BTB domain containing 20)
- ATXN1 (ataxin 1)
- RASGRF2 (Ras protein specific guanine nucleotide releasing factor 2)
- PLCB1 (phospholipase C beta 1)
- A2M (alpha-2-macroglobulin)
- GK (glycerol kinase)
- KLF6 (KLF transcription factor 6)
- UBE2D2 (ubiquitin conjugating enzyme E2 D2)
- EPAS1 (endothelial PAS domain protein 1)
- GNB1 (G protein subunit beta 1)
- RPL31 (ribosomal protein L31)
- NCOA7 (nuclear receptor coactivator 7)
- AHSG (alpha 2-HS glycoprotein)
- RPL11 (ribosomal protein L11)
- EXT1 (exostosin glycosyltransferase 1)
- SLC7A2 (solute carrier family 7 member 2)
- ITGB1 (integrin subunit beta 1)
- TFRC (transferrin receptor)
- TNFSF14 (TNF superfamily member 14)
- RPS8 (ribosomal protein S8)
- CTSB (cathepsin B)
- RUNX1 (RUNX family transcription factor 1)
- PTCHD4 (patched domain containing 4)
- SLC38A2 (solute carrier family 38 member 2)
- ITGB5 (integrin subunit beta 5)
- SERPINA3 (serpin family A member 3)
- IFITM1 (interferon induced transmembrane protein 1)
- RPL35A (ribosomal protein L35a)
- SLC2A3 (solute carrier family 2 member 3)
- PEG3 (paternally expressed 3)
- RPS11 (ribosomal protein S11)
- SYN3 (synapsin III)
- RABGEF1 (RAB guanine nucleotide exchange factor 1)
- ARID3A (AT-rich interaction domain 3A)
- STAT1 (signal transducer and activator of transcription 1)
- ITGA1 (integrin subunit alpha 1)
- RPL28 (ribosomal protein L28)
- HMGA1 (high mobility group AT-hook 1)
- RPS13 (ribosomal protein S13)
- RPLP2 (ribosomal protein lateral stalk subunit P2)
- ZMYND8 (zinc finger MYND-type containing 8)
- DOK6 (docking protein 6)
- RPL36 (ribosomal protein L36)
- ACTN4 (actinin alpha 4)
- RPL37A (ribosomal protein L37a)
- PDGFB (platelet derived growth factor subunit B)
- DOCK1 (dedicator of cytokinesis 1)
- ESF1 (ESF1 nucleolar pre-rRNA processing protein)
- TGFBI (transforming growth factor beta induced)
- NPR2 (natriuretic peptide receptor 2)
- PTTG1IP (PTTG1 interacting protein)
- IER3 (immediate early response 3)
- IFI6 (interferon alpha inducible protein 6)
- GNAS (GNAS complex locus)
- RAI14 (retinoic acid induced 14)
- EIF2AK2 (eukaryotic translation initiation factor 2 alpha kinase 2)
- BAZ2A (bromodomain adjacent to zinc finger domain 2A)
- OSMR (oncostatin M receptor)
- KPNB1 (karyopherin subunit beta 1)
- NDRG1 (N-myc downstream regulated 1)
- APOC2 (apolipoprotein C2)
- PLA2G2A (phospholipase A2 group IIA)

Set: crizotinib_HepG2/C3A
crizotinib perturbation in HepG2/C3A cell line (Tahoe Therapeutics)
